Organism: Rattus norvegicus
Source: Enrichr library TG GATES 2020
Set type: genes differentially expressed in rat or human cells and tissues after a compound
Resource: https://toxico.nibiohn.go.jp/english/

Genes (108):
- Arhgap6 (Rho GTPase activating protein 6)
- Arl11 (ARF like GTPase 11)
- Atp1b1 (ATPase Na+/K+ transporting subunit beta 1)
- Atxn1l (ataxin 1 like)
- Aurka (aurora kinase A)
- Bdh2 (3-hydroxybutyrate dehydrogenase 2)
- C1h19orf48 (similar to human chromosome 19 open reading frame 48)
- C5h1orf210 (similar to human chromosome 1 open reading frame 210)
- Cav2 (caveolin 2)
- Ccl21 (C-C motif chemokine ligand 21)
- Ccnl2 (cyclin L2)
- Cdkn3 (cyclin-dependent kinase inhibitor 3)
- Cenpq (centromere protein Q)
- Cenpw (centromere protein W)
- Cisd2 (CDGSH iron sulfur domain 2)
- Cldn10 (claudin 10)
- Cmpk2 (cytidine/uridine monophosphate kinase 2)
- Cyp4a3 (cytochrome P450, family 4, subfamily a, polypeptide 3)
- Dido1 (death inducer-obliterator 1)
- Dipk2a (divergent protein kinase domain 2A)
- Dmxl1 (Dmx-like 1)
- Edil3 (EGF like and discoidin domains 3)
- Eif1a (eukaryotic translation initiation factor 1A)
- Epb41l3 (erythrocyte membrane protein band 4.1-like 3)
- Epn2 (epsin 2)
- Fabp5 (fatty acid binding protein 5)
- Fam117b (family with sequence similarity 117, member B)
- Fam149a (family with sequence similarity 149, member A)
- Fdxacb1 (ferredoxin-fold anticodon binding domain containing 1)
- Fitm2 (fat storage-inducing transmembrane protein 2)
- Fmo3 (flavin containing dimethylaniline monoxygenase 3)
- Gadd45g (growth arrest and DNA-damage-inducible, gamma)
- Ggt5 (gamma-glutamyltransferase 5)
- Got1 (glutamic-oxaloacetic transaminase 1)
- Hacl1 (2-hydroxyacyl-CoA lyase 1)
- Heatr1 (HEAT repeat containing 1)
- Hexim2 (HEXIM P-TEFb complex subunit 2)
- Hmox1 (heme oxygenase 1)
- Hopx (HOP homeobox)
- Hsd3b7 (hydroxy-delta-5-steroid dehydrogenase, 3 beta- and steroid delta-isomerase 7)
- Hspa14 (heat shock protein family A (Hsp70) member 14)
- Id4 (inhibitor of DNA binding 4)
- Ifi44l (interferon-induced protein 44-like)
- Ifit1 (interferon-induced protein with tetratricopeptide repeats 1)
- Inpp5f (inositol polyphosphate-5-phosphatase F)
- Irf7 (interferon regulatory factor 7)
- Isg15 (ISG15 ubiquitin-like modifier)
- Kalrn (kalirin, RhoGEF kinase)
- Rerg (RAS-like, estrogen-regulated, growth-inhibitor)
- Kcns3 (potassium voltage-gated channel, modifier subfamily S, member 3)
- Klf9 (KLF transcription factor 9)
- Lgals3bp (galectin 3 binding protein)
- LOC100912167 (uncharacterized LOC100912167)
- Lrp3 (LDL receptor related protein 3)
- Lss (lanosterol synthase)
- Ly6e (lymphocyte antigen 6 family member E)
- Matr3 (matrin 3)
- Mbp (myelin basic protein)
- Mest (mesoderm specific transcript)
- Ms4a6a (membrane spanning 4-domains A6A)
- Mx1 (MX dynamin like GTPase 1)
- Mx2 (MX dynamin like GTPase 2)
- Myc (MYC proto-oncogene, bHLH transcription factor)
- Nampt (nicotinamide phosphoribosyltransferase)
- Ndufaf4 (NADH:ubiquinone oxidoreductase complex assembly factor 4)
- Nim1k (NIM1 serine/threonine protein kinase)
- Nnmt (nicotinamide N-methyltransferase)
- Nolc1 (nucleolar and coiled-body phosphoprotein 1)
- Nr1d2 (nuclear receptor subfamily 1, group D, member 2)
- P2ry1 (purinergic receptor P2Y1)
- Pdzrn3 (PDZ domain containing RING finger 3)
- Peli2 (pellino E3 ubiquitin protein ligase family member 2)
- Pkp2 (plakophilin 2)
- Pla2g2a (phospholipase A2 group IIA)
- Rbm39 (RNA binding motif protein 39)
- Rec114 (REC114 meiotic recombination protein)
- Rrp12 (ribosomal RNA processing 12)
- Rsad2 (radical S-adenosyl methionine domain containing 2)
- Sds (serine dehydratase)
- Serpina7 (serpin family A member 7)
- Slc1a3 (solute carrier family 1 member 3)
- Slc20a1 (solute carrier family 20 member 1)
- Slc25a45 (solute carrier family 25, member 45)
- Slfn3 (schlafen 3)
- Smpdl3b (sphingomyelin phosphodiesterase, acid-like 3B)
- Snx11 (sorting nexin 11)
- Sorl1 (sortilin related receptor 1)
- Spindoc (spindlin interactor and repressor of chromatin binding)
- Spink1 (serine peptidase inhibitor, Kazal type 1)
- Swsap1 (SWIM-type zinc finger 7 associated protein 1)
- Taf4b (TATA-box binding protein associated factor 4b)
- Tcf7l1 (transcription factor 7 like 1)
- Tdg (thymine-DNA glycosylase)
- Tead1 (TEA domain transcription factor 1)
- Thrsp (thyroid hormone responsive)
- Tmem248 (transmembrane protein 248)
- Tppp (tubulin polymerization promoting protein)
- Trim36 (tripartite motif-containing 36)
- Trmt61a (tRNA methyltransferase 61A)
- Tsc22d2 (TSC22 domain family, member 2)
- Tsr1 (TSR1, ribosome maturation factor)
- Ttpal (alpha tocopherol transfer protein like)
- Usp18 (ubiquitin specific peptidase 18)
- Vcl (vinculin)
- Vps13c (vacuolar protein sorting 13 homolog C)
- Wwc1 (WW and C2 domain containing 1)
- Zfp592 (zinc finger protein 592)
- Zwilch (zwilch kinetochore protein)

Gene set: 3hr chlorpheniramine
